GSE77569 0 V 1 BEXAROTENE MOUSE
Mus musculus, Enrichr library RummaGEO DrugPerturbations 2025

Study: GSE77569
Set type: genes differentially expressed after treatment with a drug or compound
Resource: https://rummageo.com/

Up-regulated or higher (35):
- Apcs (amyloid P component, serum)
- Bpifa1 (BPI fold containing family A, member 1)
- Bub1 (BUB1, mitotic checkpoint serine/threonine kinase)
- Ciroz (ciliated left-right organizer protein containing ZP-N domains)
- Cox5b (cytochrome c oxidase subunit 5B)
- Cyba (cytochrome b-245, alpha polypeptide)
- Gabarapl1 (GABA type A receptor associated protein like 1)
- Gapdh (glyceraldehyde-3-phosphate dehydrogenase)
- Gpr20 (G protein-coupled receptor 20)
- Hspb9 (heat shock protein family B (small) member 9)
- Krt17 (keratin 17)
- Lrat (lecithin-retinol acyltransferase (phosphatidylcholine-retinol-O-acyltransferase))
- Lypd2 (Ly6/Plaur domain containing 2)
- Nfkb2 (nuclear factor of kappa light polypeptide gene enhancer in B cells 2, p49/p100)
- Nme7 (NME/NM23 family member 7)
- Nutf2 (nuclear transport factor 2)
- Podnl1 (podocan-like 1)
- Prok1 (prokineticin 1)
- Prokr1 (prokineticin receptor 1)
- Pth2 (parathyroid hormone 2)
- Rpl12 (ribosomal protein L12)
- Rpl13 (ribosomal protein L13)
- Rpl23 (ribosomal protein L23)
- Rpl27a (ribosomal protein L27A)
- Rpl28 (ribosomal protein L28)
- Rpl5 (ribosomal protein L5)
- Rps24 (ribosomal protein S24)
- Rps27a (ribosomal protein S27A)
- Sele (selectin, endothelial cell)
- Slc5a12 (solute carrier family 5 (sodium/glucose cotransporter), member 12)
- Smim38 (small integral membrane protein 38)
- Spmip8 (sperm microtubule inner protein 8)
- Suclg1 (succinate-CoA ligase, GDP-forming, alpha subunit)
- TSSK1B
- Vpreb1a (V-set pre-B cell surrogate light chain 1A)
